Organism: Homo sapiens
Source: Enrichr library LINCS L1000 Chem Pert
Set type: genes differentially expressed after treatment with a drug or compound
Resource: https://clue.io/

Up-regulated or higher (101):
- AAK1 (AP2 associated kinase 1)
- ABCC3 (ATP binding cassette subfamily C member 3)
- ABHD2 (abhydrolase domain containing 2, acylglycerol lipase)
- ADAMTS6 (ADAM metallopeptidase with thrombospondin type 1 motif 6)
- ADGRB1 (adhesion G protein-coupled receptor B1)
- AICDA (activation induced cytidine deaminase)
- AKR7A2 (aldo-keto reductase family 7 member A2)
- ALDH18A1 (aldehyde dehydrogenase 18 family member A1)
- ALDH4A1 (aldehyde dehydrogenase 4 family member A1)
- ALG6 (ALG6 alpha-1,3-glucosyltransferase)
- ALMS1 (ALMS1 centrosome and basal body associated protein)
- ANGEL2 (angel homolog 2)
- ANKRD12 (ankyrin repeat domain 12)
- APMAP (adipocyte plasma membrane associated protein)
- APOA1 (apolipoprotein A1)
- ARPP19 (cAMP regulated phosphoprotein 19)
- ATP2C1 (ATPase secretory pathway Ca2+ transporting 1)
- B3GALT1 (beta-1,3-galactosyltransferase 1)
- BAHD1 (bromo adjacent homology domain containing 1)
- BCLAF1 (BCL2 associated transcription factor 1)
- BNC2 (basonuclin zinc finger protein 2)
- C11orf71 (chromosome 11 open reading frame 71)
- CACNA1I (calcium voltage-gated channel subunit alpha1 I)
- CASKIN2 (CASK interacting protein 2)
- CCDC59 (coiled-coil domain containing 59)
- CD81 (CD81 molecule)
- CDC14B (cell division cycle 14B)
- CHRD (chordin)
- CLN3 (CLN3 lysosomal/endosomal transmembrane protein, battenin)
- COX7A2 (cytochrome c oxidase subunit 7A2)
- COX7B (cytochrome c oxidase subunit 7B)
- CPNE3 (copine 3)
- CUL5 (cullin 5)
- CXXC1 (CXXC finger protein 1)
- CYP1A1 (cytochrome P450 family 1 subfamily A member 1)
- CYP4B1 (cytochrome P450 family 4 subfamily B member 1)
- CYTH1 (cytohesin 1)
- DNTTIP2 (deoxynucleotidyltransferase terminal interacting protein 2)
- ENPP1 (ectonucleotide pyrophosphatase/phosphodiesterase 1)
- EP300 (EP300 lysine acetyltransferase)
- EPHA7 (EPH receptor A7)
- ERBIN (erbb2 interacting protein)
- ERGIC3 (ERGIC and golgi 3)
- EYA2 (EYA transcriptional coactivator and phosphatase 2)
- FAM53B (family with sequence similarity 53 member B)
- FEN1 (flap structure-specific endonuclease 1)
- FGA (fibrinogen alpha chain)
- GATA3 (GATA binding protein 3)
- GFPT1 (glutamine--fructose-6-phosphate transaminase 1)
- GM2A (ganglioside GM2 activator)
- GOLGB1 (golgin B1)
- GPRASP3 (G protein-coupled receptor associated sorting protein family member 3)
- GTF2E2 (general transcription factor IIE subunit 2)
- HADHA (hydroxyacyl-CoA dehydrogenase trifunctional multienzyme complex subunit alpha)
- HLA-DRA (major histocompatibility complex, class II, DR alpha)
- HOXB8 (homeobox B8)
- HSPH1 (heat shock protein family H (Hsp110) member 1)
- HUS1 (HUS1 checkpoint clamp component)
- ID3 (inhibitor of DNA binding 3)
- ID4 (inhibitor of DNA binding 4)
- IDH3A (isocitrate dehydrogenase (NAD(+)) 3 catalytic subunit alpha)
- IFNW1 (interferon omega 1)
- IGFBP1 (insulin like growth factor binding protein 1)
- IGHM (immunoglobulin heavy constant mu)
- IL1R1 (interleukin 1 receptor type 1)
- IQCK (IQ motif containing K)
- ITGA8 (integrin subunit alpha 8)
- LIPA (lipase A, lysosomal acid type)
- LOXL3 (lysyl oxidase like 3)
- LRP8 (LDL receptor related protein 8)
- MELK (maternal embryonic leucine zipper kinase)
- MIF (macrophage migration inhibitory factor)
- MPP3 (MAGUK p55 scaffold protein 3)
- MYO10 (myosin X)
- NAV2 (neuron navigator 2)
- NMT1 (N-myristoyltransferase 1)
- NPAS2 (neuronal PAS domain protein 2)
- NPR2 (natriuretic peptide receptor 2)
- NTRK2 (neurotrophic receptor tyrosine kinase 2)
- OGFRL1 (opioid growth factor receptor like 1)
- OLFML2B (olfactomedin like 2B)
- P2RY14 (purinergic receptor P2Y14)
- P2RY2 (purinergic receptor P2Y2)
- PEX5 (peroxisomal biogenesis factor 5)
- PPFIBP2 (PPFIB scaffold protein 2)
- PRCP (prolylcarboxypeptidase)
- PTPN21 (protein tyrosine phosphatase non-receptor type 21)
- PTPRF (protein tyrosine phosphatase receptor type F)
- RAB27A (RAB27A, member RAS oncogene family)
- RBCK1 (RANBP2-type and C3HC4-type zinc finger containing 1)
- RPAP1 (RNA polymerase II associated protein 1)
- SEMA3B (semaphorin 3B)
- SMG7-AS1 (SMG7 antisense RNA 1)
- SNX6 (sorting nexin 6)
- ST18 (ST18 C2H2C-type zinc finger transcription factor)
- STAMBP (STAM binding protein)
- STX1A (syntaxin 1A)
- TMEM230 (transmembrane protein 230)
- TMEM97 (transmembrane protein 97)
- TRAPPC3 (trafficking protein particle complex subunit 3)
- UFM1 (ubiquitin fold modifier 1)

Down-regulated or lower (137):
- NUP62 (nucleoporin 62)
- CYP51A1 (cytochrome P450 family 51 subfamily A member 1)
- ATP2B4 (ATPase plasma membrane Ca2+ transporting 4)
- ECD (ecdysoneless cell cycle regulator)
- KERA (keratocan)
- PGM1 (phosphoglucomutase 1)
- CTSE (cathepsin E)
- YIF1B (Yip1 interacting factor homolog B, membrane trafficking protein)
- RAI14 (retinoic acid induced 14)
- HNF4A (hepatocyte nuclear factor 4 alpha)
- CHMP1B (charged multivesicular body protein 1B)
- SIGLEC8 (sialic acid binding Ig like lectin 8)
- KCNK15 (potassium two pore domain channel subfamily K member 15)
- GNPAT (glyceronephosphate O-acyltransferase)
- CTAG2 (cancer/testis antigen 2)
- DCUN1D4 (defective in cullin neddylation 1 domain containing 4)
- SLC14A2 (solute carrier family 14 member 2)
- B4GALT1 (beta-1,4-galactosyltransferase 1)
- EPHA3 (EPH receptor A3)
- BHLHE40 (basic helix-loop-helix family member e40)
- INF2 (inverted formin 2)
- AKAP6 (A-kinase anchoring protein 6)
- ANKRA2 (ankyrin repeat family A member 2)
- DBI (diazepam binding inhibitor, acyl-CoA binding protein)
- PLS3 (plastin 3)
- CCR9 (C-C motif chemokine receptor 9)
- CEP76 (centrosomal protein 76)
- DAXX (death domain associated protein)
- EPN1 (epsin 1)
- GTF3C2 (general transcription factor IIIC subunit 2)
- RMC1 (regulator of MON1-CCZ1)
- CHMP6 (charged multivesicular body protein 6)
- GAPDH (glyceraldehyde-3-phosphate dehydrogenase)
- ERG28 (ergosterol biosynthesis 28 homolog)
- ARMCX6 (armadillo repeat containing X-linked 6)
- KCNJ3 (potassium inwardly rectifying channel subfamily J member 3)
- RASGRP2 (RAS guanyl releasing protein 2)
- SPINK2 (serine peptidase inhibitor Kazal type 2)
- FKBP1A (FKBP prolyl isomerase 1A)
- ZNHIT1 (zinc finger HIT-type containing 1)
- CPN2 (carboxypeptidase N subunit 2)
- CLDN15 (claudin 15)
- CLCNKB (chloride voltage-gated channel Kb)
- ZNF84 (zinc finger protein 84)
- BMP10 (bone morphogenetic protein 10)
- RREB1 (ras responsive element binding protein 1)
- CENPC (centromere protein C)
- AAGAB (alpha and gamma adaptin binding protein)
- ZC3H7B (zinc finger CCCH-type containing 7B)
- ING1 (inhibitor of growth family member 1)
- TMEM131L (transmembrane 131 like)
- ATRAID (all-trans retinoic acid induced differentiation factor)
- PUF60 (poly(U) binding splicing factor 60)
- AHR (aryl hydrocarbon receptor)
- ZRSR2 (zinc finger CCCH-type, RNA binding motif and serine/arginine rich 2)
- NALF1 (NALCN channel auxiliary factor 1)
- IL6ST (interleukin 6 cytokine family signal transducer)
- LDLRAP1 (low density lipoprotein receptor adaptor protein 1)
- HTR5A (5-hydroxytryptamine receptor 5A)
- PDE4DIP (phosphodiesterase 4D interacting protein)
- KDSR (3-ketodihydrosphingosine reductase)
- GPD2 (glycerol-3-phosphate dehydrogenase 2)
- EFNA5 (ephrin A5)
- EPM2AIP1 (EPM2A interacting protein 1)
- SLC29A1 (solute carrier family 29 member 1 (Augustine blood group))
- FKBP2 (FKBP prolyl isomerase 2)
- FAM149B1 (family with sequence similarity 149 member B1)
- ITPR1 (inositol 1,4,5-trisphosphate receptor type 1)
- CXCR5 (C-X-C motif chemokine receptor 5)
- FAM153A (family with sequence similarity 153 member A)
- WASHC3 (WASH complex subunit 3)
- PRPF18 (pre-mRNA processing factor 18)
- AGL (amylo-alpha-1,6-glucosidase and 4-alpha-glucanotransferase)
- SOD2 (superoxide dismutase 2)
- GINS3 (GINS complex subunit 3)
- ABHD6 (abhydrolase domain containing 6, acylglycerol lipase)
- PLP1 (proteolipid protein 1)
- ALG12 (ALG12 alpha-1,6-mannosyltransferase)
- ACTG1 (actin gamma 1)
- ITFG2 (integrin alpha FG-GAP repeat containing 2)
- CNPY2 (canopy FGF signaling regulator 2)
- CLN8 (CLN8 transmembrane ER and ERGIC protein)
- BUB1 (BUB1 mitotic checkpoint serine/threonine kinase)
- GNA11 (G protein subunit alpha 11)
- H3C8 (H3 clustered histone 8)
- SLC5A6 (solute carrier family 5 member 6)
- NR0B2 (nuclear receptor subfamily 0 group B member 2)
- DPT (dermatopontin)
- CDC40 (cell division cycle 40)
- ARHGAP22 (Rho GTPase activating protein 22)
- PLEKHH3 (pleckstrin homology, MyTH4 and FERM domain containing H3)
- ADAM23 (ADAM metallopeptidase domain 23)
- ACKR1 (atypical chemokine receptor 1 (Duffy blood group))
- PODXL (podocalyxin like)
- NCK2 (NCK adaptor protein 2)
- POLR1HASP (POLR1H antisense, pseudogene)
- LMAN1 (lectin, mannose binding 1)
- ANK1 (ankyrin 1)
- PRAF2 (PRA1 domain family member 2)
- SLC38A6 (solute carrier family 38 member 6)
- ZNRF4 (zinc and ring finger 4)
- IL15 (interleukin 15)
- GFPT2 (glutamine--fructose-6-phosphate transaminase 2)
- ARHGAP19 (Rho GTPase activating protein 19)
- ZNF839 (zinc finger protein 839)
- CA4 (carbonic anhydrase 4)
- C1orf35 (chromosome 1 open reading frame 35)
- ZNF93 (zinc finger protein 93)
- ATXN2L (ataxin 2 like)
- COG7 (component of oligomeric golgi complex 7)
- CPNE6 (copine 6)
- CPOX (coproporphyrinogen oxidase)
- SRC (SRC proto-oncogene, non-receptor tyrosine kinase)
- ZP2 (zona pellucida glycoprotein 2)
- RUVBL1 (RuvB like AAA ATPase 1)
- MBOAT7 (membrane bound acylglycerophosphatidylinositol O-acyltransferase MBOAT7)
- C2 (complement C2)
- PLXNB1 (plexin B1)
- HFE (homeostatic iron regulator)
- HLA-DRA (major histocompatibility complex, class II, DR alpha)
- PTPN21 (protein tyrosine phosphatase non-receptor type 21)
- BAD (BCL2 associated agonist of cell death)
- AKIRIN2-AS1
- ASMTL (acetylserotonin O-methyltransferase like)
- IL4R (interleukin 4 receptor)
- HDAC6 (histone deacetylase 6)
- PTPRF (protein tyrosine phosphatase receptor type F)
- PLSCR2 (phospholipid scramblase 2)
- COL19A1 (collagen type XIX alpha 1 chain)
- AMACR (alpha-methylacyl-CoA racemase)
- NUDT7 (nudix hydrolase 7)
- ATOH1 (atonal bHLH transcription factor 1)
- SPICE1 (spindle and centriole associated protein 1)
- NR0B1 (nuclear receptor subfamily 0 group B member 1)
- LIMCH1 (LIM and calponin homology domains 1)
- TAX1BP1 (Tax1 binding protein 1)
- SH3BP5 (SH3 domain binding protein 5)

Gene set: CPC006 MDST8 6H-as605240-10.0
